# LJP006 MCF7 3H-CGP-60474-3.33

Organism: Homo sapiens
Source: Enrichr library LINCS L1000 Chem Pert
Set type: genes differentially expressed after treatment with a drug or compound
Resource: https://clue.io/

Up-regulated or higher (67):
- ADA2 (adenosine deaminase 2)
- ALDH1A3 (aldehyde dehydrogenase 1 family member A3)
- AMPD3 (adenosine monophosphate deaminase 3)
- ASRGL1 (asparaginase and isoaspartyl peptidase 1)
- BSG (basigin (Ok blood group))
- BST2 (bone marrow stromal cell antigen 2)
- C4BPA (complement component 4 binding protein alpha)
- C7 (complement C7)
- CAV2 (caveolin 2)
- CD59 (CD59 molecule (CD59 blood group))
- CFB (complement factor B)
- CP (ceruloplasmin)
- CPM (carboxypeptidase M)
- CSRP2 (cysteine and glycine rich protein 2)
- CSTA (cystatin A)
- DGLUCY (D-glutamate cyclase)
- DNAJC10 (DnaJ heat shock protein family (Hsp40) member C10)
- DPYSL2 (dihydropyrimidinase like 2)
- EIF5A (eukaryotic translation initiation factor 5A)
- ENO1 (enolase 1)
- FAM149A (family with sequence similarity 149 member A)
- FOLR1 (folate receptor alpha)
- FSTL1 (follistatin like 1)
- GHR (growth hormone receptor)
- HAL (histidine ammonia-lyase)
- HLA-DQA1 (major histocompatibility complex, class II, DQ alpha 1)
- HLA-DQB1 (major histocompatibility complex, class II, DQ beta 1)
- IFI6 (interferon alpha inducible protein 6)
- IFIT1 (interferon induced protein with tetratricopeptide repeats 1)
- IGF1 (insulin like growth factor 1)
- IGFBP7 (insulin like growth factor binding protein 7)
- IKZF1 (IKAROS family zinc finger 1)
- ISG15 (ISG15 ubiquitin like modifier)
- ITM2C (integral membrane protein 2C)
- KDM5D (lysine demethylase 5D)
- KMO (kynurenine 3-monooxygenase)
- LAPTM4B (lysosomal protein transmembrane 4 beta)
- LGMN (legumain)
- LOC100272216
- LYN (LYN proto-oncogene, Src family tyrosine kinase)
- MAOA (monoamine oxidase A)
- MAP1B (microtubule associated protein 1B)
- MEIS1 (Meis homeobox 1)
- MXRA7 (matrix remodeling associated 7)
- NMU (neuromedin U)
- NPY (neuropeptide Y)
- PFKM (phosphofructokinase, muscle)
- PGK1 (phosphoglycerate kinase 1)
- PLSCR1 (phospholipid scramblase 1)
- PRAME (PRAME nuclear receptor transcriptional regulator)
- PRKAR2B (protein kinase cAMP-dependent type II regulatory subunit beta)
- RIDA (reactive intermediate imine deaminase A)
- RNASE6 (ribonuclease A family member 6)
- SCG5 (secretogranin V)
- SDC2 (syndecan 2)
- SERPINE1 (serpin family E member 1)
- SERPINE2 (serpin family E member 2)
- SLC1A1 (solute carrier family 1 member 1)
- SORD (sorbitol dehydrogenase)
- SPARC (secreted protein acidic and cysteine rich)
- SRPX (sushi repeat containing protein X-linked)
- STAT1 (signal transducer and activator of transcription 1)
- STEAP1 (STEAP family member 1)
- TCF21 (transcription factor 21)
- TMEM45A (transmembrane protein 45A)
- TNFSF13 (TNF superfamily member 13)
- VIM (vimentin)

Down-regulated or lower (120):
AKAP8 APPBP2 ARHGEF3 ARID4B ASF1A ATP1B1 AURKA BAG3 BAMBI BCL3 BHLHE40 C6orf62 CA12 CCDC59 CCNA2 CCNE2 CCNF CDC25A CDC42EP4 CDKN1B CEBPA CEBPB CHI3L1 CLP1 CLU
COIL CXCL14 DBF4 DDIT4 DDX28 DICER1 DKK1 DNAJB1 DNTTIP2 DUSP1 DUSP4 DUSP5 EFNA1 EGR1 EIF5 ESR1 FASTKD5 FZD7 GABPB1 GATA3 GEMIN4 GSPT2 GTF2B ID3 IER2
IER3 IER5 JADE2 JUNB KRT14 MAFF MAT2A MCL1 MCM10 MED13 MED17 MTF2 MYB MYC NCK1 NEDD9 NET1 NFIL3 NFKBIA NRIP1 NUP153 NUP62 OSR2 PDE4B PFKFB3
PLK2 PLPP3 POLR1C PPM1D PRR15L PSMD12 PTPRO RHOB RPP38 RRS1 SERTAD3 SESN1 SIK1 SLC30A1 SLC7A1 SMAD3 SMG8 SOX4 SOX9 SPP1 STC2 SUV39H1 TACSTD2 TASOR2 TBX3
TCF7L2 TFAP2A TFAP2C TGIF1 TIPARP TLK2 TM4SF1 TOB1 TRPS1 TSC22D2 TSKU TUBD1 USP1 WEE1 XBP1 XIST ZFP36 ZFP36L2 ZNF217 ZNF394
